Silenced gene: ACSM2B
Species: Homo sapiens
Database: CM4AI KOLF21J CRISPRi Gene Perturbation Atlas, Harmonizome

Up-regulated genes (272):
SRPK3 THOC7 GPR75 SERINC4 TMEM86B AQP1 PIP RAD21L1 CCR6 ARL13A FADS3 PITX3 PTGER2 ROPN1L MTHFD2L SPDYE4 OR6B1 TBXA2R EIF5A2 H2BW1 CSNK1G2 KY GNAI1 EMCN EPCIP
EXPH5 GOLIM4 ZNF723 VSIR GRHL1 MAGEA3 KLK6 GSC2 OR2A5 EPGN CISH UQCRB PCDHGA7 NABP2 GOLGA8T SHCBP1L UTS2R TBC1D10C HAO2 GREM1 CLTC CELA1 TBC1D28 CSF3 RBM24
MAMLD1 CFAP126 TSNAXIP1 CHRM4 MIMS1 CHD2 QRFP AQP4 LAPTM5 ATXN1L EIF2S2 MARK3 ZCCHC12 CDK5R2 POLR2D CACNG3 RAB40AL AARSD1 TDRD6 ANKK1 POSTN SLC12A8 LOC102724877 IFNK CTSV
OR5A1 OR2J2 LOC107986837 SPRR1B FGF10 CDH10 DLX3 AMER3 PLEKHH2 SEMA3E SPATA46 CDYL BSND LANCL1 GAL3ST2 OR8D4 ABCG8 SIGLEC16 CDH5 FAM180B XKR3 H3-5 SMAD7 DAP3 ASCL5
OOSP1 PNN TMEM271 TAS2R10 UQCC6 KCTD5 AJM1 CLEC18C STMND1 GBP4 CFHR3 IL18RAP SPNS3 BPIFB1 CBLIF RPL39L GRIP1 ITGAD NR2F2 CD226 TACR2 TRIM15 GGA2 REELD1 VPS37D
SLC2A10 C1orf141 RFX6 UCP1 WFDC6 CEP295 KNG1 JAML APOC4 TMIGD1 OSTN AP4B1 CARS1 PHF2 TCAP NUP62 CST7 MYO1A PIAS2 GJB6 SP6 TMEM244 OPRL1 LPAR6 RHBDF2
KHDC1L RECK ERFL ZFAND2A TMEM156 CDHR3 MMD2 ZNF441 KLK12 SMYD4 GPR6 COLQ CLDN9 GJB3 DCBLD1 IFT70A PTPN13 PSMA8 HAMP TMEM106C PHYHIP TNNI3 CDK1 MAGIX NXPE1
CNR2 SLC36A3 GNGT2 DEPDC7 PRPH C6orf141 PAN3 H2BC1 ANGPTL3 CIMIP3 GOLGA8H CFAP107 AEBP1 NALCN KCNA6 SLAMF6 MC5R NSUN2 RLBP1 SDR16C5 KLK14 FER GLS2 MAN2A1 SMC5
DCTN2 TUBB1 THEMIS2 FAM9C H2AC20 TOP2B CERKL MYC APLN SLC30A4 SMCO3 MOV10L1 SSTR5 GSTT4 TTC36 OSER1 NRROS RGS11 EDDM3B SLC19A2 FGD2 MMRN2 LRRC10B CIMIP7 OR6B3
RBM4 HLA-DQB2 PSMB2 PGLYRP2 TREML1 ACKR2 PNMA6F OR11A1 KDM4D IFITM1 BDKRB1 MLKL RTRAF PPEF2 POLR1A COLEC10 TMEM186 PLAAT2 CASQ2 KCNV1 SRR LRRC72 TMEM71 AFM C4BPA
ANKRD63 DMBX1 TRIM21 IYD ENTPD3 TRIM17 TMEM33 CASP4 CALHM5 SERTM1 TTR EXOC8 SELL LRRD1 TPPP3 TMEM132C CHRFAM7A EBLN1 STRC TBPL2 SOWAHA CXCR5
